Organism: Homo sapiens
Source: Enrichr library RummaGEO DrugPerturbations 2025
Set type: genes differentially expressed after treatment with a drug or compound
Resource: https://rummageo.com/

Up-regulated or higher (968):
ACCS, TG, ALPK3, SLC39A11, SMIM7, DHRS12, RIMS3, NLRP2, POMT2, MAGED1, PLB1, DALRD3, METRNL, TRIM46, RASGRP1, EPOR, PLXNB3, SMIM5, IFI27L1, MANBAL, SMPDL3B, KLHDC2, CLPSL1, CCDC28B, GLIS1,
ELF3, PKP3, IVD, IFI27L2, NBDY, SIPA1L2, SUOX, GPRIN1, PEX16, CNOT12, YWHAB, PYGL, PEX39, TRADD, PIK3C2B, PRKAB2, CLIP3, SEL1L, RSPH3, MT1X, IL12B, AMBN, PFKFB4, FBXO10, PHPT1,
TBCK, ACSL1, TRPT1, EFNA1, TPRA1, COL24A1, ZFYVE1, TRIM58, SAMTOR, SLC38A7, ECHDC2, PRDM11, ADAMTS8, DDB2, IFNAR2, ZNF572, ARID5B, SLC52A1, EDEM2, ADD3, AP5Z1, TP63, TMEM120A, TTPAL, KCNA10,
PHF21A, CHMP2A, TGFB1, ATP7B, PKDCC, RHPN1, DACT1, RAB30, ABCC10, SERINC3, GSTT1, ATRAID, TOM1, BID, FAH, ABHD4, GOLGA8B, FBXL12, GALNT6, NAT14, MGP, RXRA, FYB1, ARMC9, MRTFA,
MYL6, IKBKE, ERG28, DYRK1B, SHKBP1, ZNF410, C16orf86, SLC50A1, MYO1G, GALC, AKR1B1, KIAA0408, DOK7, KBTBD3, RAB9B, RAB4B, DHRS1, FRRS1, BSG, GOPC, NOTUM, TPGS1, DPP4, F11R, ARMC7,
EGFL6, SERPINF1, RNF103-CHMP3, CCN5, ULK1, PDGFRB, GATD3, TRIM29, LUM, KDM4B, PCTP, PEX11G, EDIL3, LRRC17, COPE, HOOK2, KIAA0319L, VPS39, TMEM223, HSPB9, ARFIP2, HTATIP2, ECH1, LMBR1L, CREB3L1,
JMJD7, NOVA1, ETFRF1, TMEM219, SEL1L3, DMRTA1, BLVRB, LZTS2, AZGP1, EHHADH, PPP2R5B, SYTL2, MOGAT2, ENTPD8, EXOC3L4, MED11, OR2W3, GDAP1, KCTD11, POMT1, UQCRQ, PPFIBP2, ROMO1, COXFA4L2, HBP1,
RAB11FIP4, ELMOD1, C5orf46, RRAGA, ZNF157, PCDHA8, IL32, ARL6IP5, ATOSA, LRRC46, SYS1, HIGD2A, DCN, HMOX1, TMEM150A, ZNF581, ZNF133, VPS45, MRGPRF, VPS13C, ABCB8, ACOT2, TMEM260, TNFAIP6, PHYHIP,
VILL, TTLL7, CYBC1, PARP11, ABAT, GCNT1, GJA1, CYB5D2, MIA3, YPEL3, GRID2IP, SCG5, CARD6, WFDC5, STK31, CHURC1, TNIP3, NFATC4, SH3TC1, ZC3H12A, ARVCF, PCDHGA4, SLC9A8, ANO3, CREB3L4,
ST6GALNAC2, PGLS, BEND6, GPR37L1, CLTCL1, POLR3GL, ERBB2, ACOT1, CYB561D1, COX7B2, CCDC170, MYO7A, POU6F2, NUDT22, TUBB2B, SMIM14, WFDC3, PRKCSH, SDK1, BMP5, GABARAP, ZNF181, HERPUD1, ZDHHC24, UGT2B7,
ZNF319, PGLYRP2, WIPI1, GRB10, NLRX1, MAPK8IP1, CPE, CD4, ELOF1, SLC26A11, DYNC1I1, GPX7, CSDC2, MGAT4B, PKD1L1, PPFIA3, ROM1, PGAM2, IRF5, TCP11L1, TBC1D10A, OR6C2, CALCOCO1, ZNF18, NREP,
BMPER, FGFR4, PLXNB1, VAT1, ZNF512B, CYP1B1, VMAC, BHLHE41, TBXA2R, TNK1, SNN, DNAJB2, PSMB10, DGKD, MCC, VPS9D1, PLA2G4C, HECW2, MTFR1L, SLC41A2, OR2A12, KBTBD7, PCBP4, PMM1, FHDC1,
MIEN1, DGKA, JHY, TSPAN31, ELMO2, SEMA3C, MN1, HOXB9, PCDHB13, TEF, NECTIN4, AHRR, FAXDC2, CGB8, ATP8A1, HENMT1, ZBTB22, SPRY3, ASB5, PCDH20, ADAM17, SOD2, CTNNA3, MIEF2, ZNF773,
ASAH1, MYOM3, TNNC2, ABHD15, H2AJ, THAP8, TUBA4A, TINF2, MAPRE3, ADA, BSCL2, BMF, CUL7, APH1B, ABCD4, ZNF425, SLC51A, DAPK3, TMUB2, CHI3L2, ACADS, ZEB2, SELPLG, ZNF513, PNRC1,
DCAF5, CYSRT1, SPOCK2, TMEM101, ARMCX1, OSBPL7, PXMP2, SEPTIN4, ZNF671, TRAPPC1, DAZAP2, MGST2, BPHL, C1RL, MIDN, MPV17, TALDO1, CORO1B, IQCN, ATF6B, C17orf100, ACOX3, COQ6, POLD4, SAT2,
PEX12, LZTS3, DNAJC1, PCDHB7, RNF144B, SPATA20, PIGT, LRRTM3, APPBP2, DDR1, NCAPG, PLPP7, ELOB, TMOD1, RGS9BP, LMBRD1, RPS21, RTP3, NAGLU, DNAJC28, FTL, SLC25A20, CCDC110, WDR45, TMEM94,
ZNF189, ZNF442, PATJ, BSDC1, MLLT3, ALPG, ALDH3B1, FOXC1, TVP23C-CDRT4, LENG9, STIM1, FITM2, ZNF83, CELSR3, AGPAT4, BCL3, KRABD2, RALGDS, DUSP8, ZER1, HRCT1, BCL11B, GMPR2, TMEM167B, ZHX2,
DNMT3A, SYNGR2, OPRL1, FOXO3, B3GALT4, HECTD3, PCDH18, RNF224, PAFAH2, DHDH, A1BG, ZNF433, ACOT8, LURAP1L, AP1G2, PRICKLE2, TECPR2, EGFL7, COL11A2, MAP1LC3A, TMEM217, GREB1, AIF1L, CLEC2D, PCDHGA7,
KAZALD1, PCDHA5, BAZ2B, LGALS3, VIPAS39, NPRL2, MRPL53, HOXB13, PBLD, NACAD, PEX11B, ATP1B1, DTX3, MMP24OS, FMOD, PLPP6, PIKFYVE, ALOX12, SLC25A18, MRAS, SIX5, IL6R, AP2M1, LBX2, STAT6,
AMPD3, ZBTB5, LTBP1, CC2D1B, ADCY5, APCDD1L, MOAP1, RABAC1, CASQ2, RNASEH2A, MMAB, DGKQ, PHACTR1, THNSL2, SDHC, TMEM100, REEP6, KCNK3, ZNF688, ANKRD24, BBLN, STK32A, FLVCR2, NTF4, NAAA,
SMTNL2, GPX1, TP53INP2, APBB3, SPAAR, PCYOX1L, SYNPO, YIPF3, HSD17B4, FRMD6, ERCC5, ZNF580, SLC25A42, DNASE2, RHBDF1, RNF223, ARSD, MOSPD3, KLHL22, WNT11, CPHXL2, EPHA5, FBXL2, FTH1, IL34,
GASK1B, NADSYN1, NPAS3, NME3, TRIM6-TRIM34, ZNF428, NUPR1, SYNGR3, ZNF235, TUBA1A, ACBD4, QNG1, ZNF790, PEX11A, SLC17A5, FHIP2B, LHB, IFT70B, TJP3, SIDT2, SNAI2, BET1L, ROS1, DAGLB, COL4A4,
TIGIT, KRABD3, PCDHB12, COG6, GBGT1, NIT1, ZNF558, NIPSNAP3A, PHOSPHO1, ZNF517, GRM5, CCN4, NUDT17, GXYLT2, IL10RB, SIM2, DRAM1, TP53, PRAF2, CD200R1, PLPP3, ALPK1, HSD3B7, CBFA2T3, ORAI3,
SQSTM1, ABCG4, SEMA6C, TADA3, ZSWIM8, NBEA, AGA, LRRC15, CEND1, NEURL2, VPS8, TSC22D3, STOML1, BBS1, PGAP3, NNMT, OPTN, ADAP1, SLC25A35, CCDC106, SMIM34, FOSL2, TLR5, ZFP14, EML3,
TNFRSF9, PLPP1, ADPRH, CRYZL2P-SEC16B, CCDC88B, HADHB, CCDC200, TMEM37, FOXD3, STARD13, FAM161B, TNFSF12, GSDMD, DCTN3, CERS4, GPX4, SMIM10L2B, FAT4, MXD4, SLC2A11, PNMA1, PNPLA6, SDSL, MUC1, FOLR2,
SPON2, TOR2A, MAP3K8, BLCAP, HAGHL, HINFP, THTPA, ASGR1, EGLN3, CPM, AKAP6, SLFN5, PTPRN, NFIL3, PHLDB1, BEST1, AFF2, PRAC2, GNAI2, FMO5, VAMP5, BHLHE40, NUDT18, EXD2, WNT6,
IFT43, TUBB2A, TP53I3, PXK, KLHDC7B, SESN2, TLCD5, LMO4, ACOX1, AIM2, CDKL5, LY6G5C, PDE5A, YPEL2, UAP1L1, PAPLN, YIPF1, TREX1, ADAMTS15, SLC16A4, TP53I13, TCP11L2, TMEM102, YPEL5, CASP10,
MVP, ADPRHL1, CKB, GLI4, RUNX2, ATF3, TCTA, NDRG4, SNTA1, SPATA31H1, CCDC142, SUMF2, GPR108, FAM131A, SEPSECS, MFSD11, DNAJC4, EIF4EBP3, SPACA9, MYL5, TMEM278, ZNF497, NDST2, GOLGA8S, SLC2A6,
ACTR10, PIGV, UBL4A, HSPB8, MARCHF2, FBXL15, TBKBP1, RNF150, ZNF287, PTPRK, STAP2, LMNB2, TGFB3, PLCD1, RNFT1, IL17RC, CEBPD, WBP1L, CXCL12, LOXL4, NDUFA13, PTOV1, PCSK4, ODAM, ZNF385A,
CGB2, PCDHB11, ENPP2, ZNF446, SCRN2, VASH1, LRRC32, DEPP1, NRSN2, FLRT1, PGPEP1, NCOA4, SSH3, MAGED2, SIPA1, CCNDBP1, JAKMIP2, TTLL6, GPR15, DELE1, FSTL3, SOX4, TMEM106A, KAT14, LRRC75B,
SPTAN1, GPR87, IP6K3, ARFGAP1, SERPINA5, SPSB2, WBP1, DISP2, KCNK15, GLB1, CLN5, GRAMD2B, CCDC177, RAPSN, CACFD1, ITPKC, PLA2G4F, ZNF491, DPM3, NAPRT, ABCB6, RARG, TIRAP, SPSB3, KRT6C,
CLPSL2, FUOM, ZNF585B, ZKSCAN1, FGR, CLPS, CCDC32, LAMTOR2, C16orf46, ZFTRAF1, LRSAM1, TRIM16, SLC60A2, RASGEF1A, ZNF233, DLK2, STON1, RWDD2A, VAMP8, LPIN3, INPP5J, ZGPAT, GGACT, SURF1, PTK6,
PCDHA10, BBC3, FLT3LG, COPG1, AQP3, SLC2A9, ZSWIM3, SERGEF, CRY2, TNFAIP2, NFE2, GPC1, ZNF415, PSEN1, ATP2A3, ACAP1, TRIO, RPRM, MAGI2, WDR25, RASSF4, L1CAM, BORCS6, NAA38, OR3A1,
LGALS1, PPP1R21, LCTL, PANO1, PIP5KL1, PROX2, EMID1, MROH1, ISYNA1, SLC33A2, EHD2, RPS29, USP40, TCHH, TAF10, AK1, HMGCL, GSTZ1, RDH12, SELENOW, DUSP16, CDK5R2, TLCD2, HDAC10, ZSCAN2,
MYH9, SOX2, C4orf54, NUDT16L1, KCND1, SGSM3, CRELD1, LRMDA, NRXN2, HTRA2, C20orf141, ARFRP1, SLC6A9, FCHSD1, TMEM129, EMC10, IP6K2, MARCHF9, L3HYPDH, PAPPA, MEGF8, RETREG1, ADGRG1, DNAAF9, MICALL2,
SNX21, TAS2R30, ZFHX2, UBASH3A, CLIP4, PACS2, SPATA4, PBX1, ZBTB7B, NQO2, SAMD14, ATP2B4, IGSF1, PADI4, C1orf56, VWF, GPX3, LIG4, TLX2, SERPINB1, SHISA4, NFE2L1, REEP2, DDIT4, GTF2IRD2B,
TNIP1, CYP27A1, BTBD16, ACOT13, ZNF763, TTYH2, TAX1BP3, CGB5, PABIR3, FBXL8, ARMCX3, SLC2A12, PLTP, CASTOR1, ZNF608, SYNC, VTCN1, VWA7, SMUG1, ZNF563, RBPJL, RNASEK, INPPL1, ID2, CXXC5,
CDK15, ING4, FLCN, NOL3, ACP2, FERMT2, IFT70A, TMEM67, CTSO, SIRT4, SLC39A9, TMEM9, TMEM134, ZNF396, GDF5, NXPE3, GGT1, AJM1, ABHD8, WARS1, DGLUCY, TP53INP1, KLLN, SMOX, SIRT7,
ASS1, BDH2, GHDC, HGSNAT, B4GALT1, PCDHA4, ENTPD7, PCDHGA6, DCBLD1, SYNJ2BP, ZNF219, GCDH, PSENEN, AK9, LGR4, ZNF211, CCDC24, ADCK1

Down-regulated or lower (312):
WT1, EGR1, RBL1, B4GALT6, SMTN, ZNF367, NUP58, LYAR, PKP4, CCSAP, MYBBP1A, CDC45, MCM6, RRP15, BARD1, ATAD2, NAP1L4, STK17B, SMCHD1, CCNE2, SLF1, ZC3H18, PCNA, FANCB, WNK4,
FOSL1, BCAR3, MAD2L1, MCM3, ASF1B, UTP4, CDK2, B3GLCT, ADCY8, TYMS, PPP3R1, FST, DSCC1, PPM1G, NOLC1, NUP50, POLK, BAZ1B, SH3RF3, CERS6, CHAF1A, KIAA0040, DUSP4, PNO1, ITGB5,
MSH6, TRIP13, DDIAS, TENT4A, MASTL, ERRFI1, CDT1, KRI1, CBX3, HELLS, TICRR, WDR3, HASPIN, ORC6, GATAD2A, HSPA8, TAF5L, NEMP1, NT5E, PPARGC1B, PPY, RFC5, TFAP4, COA7, SLC20A1,
UTP18, PRPF4, MICOS10-NBL1, TCF19, KLHL23, BLM, DCK, DDX20, SCAF4, HMGA2, TNFRSF21, LONP1, VSNL1, RMI1, FIGNL1, NOP14, GMNN, LHX1, MTFR2, ZNF492, KCNH1, KCNC4, CDK5R1, COTL1, PKN1,
SH2D1B, VAV2, CCP110, G3BP1, RFWD3, GINS2, RAD54L, NBPF10, POLR1B, RRAD, UNG, NCAPD3, HOXA2, UXT, RRM2, ETV1, RPP30, PXDN, MAP10, GNL2, TEAD1, PKMYT1, HNRNPAB, AHCTF1, BRCA2,
FEN1, CTDSPL2, GAGE1, ELOVL6, UTP15, CENPK, TNFRSF10A, MCM10, SLBP, CEBPZ, MCM8, FIP1L1, CHORDC1, KIF24, SLC25A19, MCM5, MYBL1, USP32, PRDM13, PSMC3IP, MPHOSPH6, ZEB1, SPTB, XDH, CENPL,
NSUN2, HAUS8, SRSF4, EXO1, PUS7, EDRF1, PALS2, TFDP1, NUP153, PPARG, RNF2, UCHL5, ZFP36L2, TOPBP1, GNL3, HSPH1, SLCO4A1, UBE2T, WASF1, PDP2, MMS22L, EIF4E, GTPBP3, TUBG1, ARL6IP6,
SEPTIN11, UBA2, SLC25A32, SLC25A15, NEIL3, C4orf46, RBM12, FBXO5, PPRC1, BRI3BP, NEDD4L, MCIDAS, DSN1, LIN9, SUV39H2, ACOX2, MEX3C, ITGA10, BRIX1, DKC1, SPRY4, EIF3B, MALT1, CACYBP, ACOT7,
LUC7L2, AZIN1, MCMBP, ETV4, RFC3, EFHD2, ABCE1, RAD54B, BAG3, WDR5, BCL2, POP7, RFC2, TAF5, IL17RD, BUB3, SFXN1, UBASH3B, E2F1, WDR76, COASY, FRMD4B, PHLDA2, RRS1, CBFB,
VAT1L, RASA2, RCL1, SINHCAF, PRPS2, PLK3, AKAP1, COL13A1, WDR43, E2F2, LRIF1, ARHGEF28, SSX2, CDC25A, CHRNA5, MCM4, LZIC, CDCA5, TRMT6, NUDC, IMPA1, CDC6, SLC43A3, RAD51, TSEN2,
GEMIN5, DTL, ITPRIPL1, SSX3, CITED4, ZMYND19, IRX3, UBE3A, DUSP6, NAA50, CDCA7, KCNQ5, NUP62, AGO2, NUP160, EXOSC2, CRY1, TMEM97, MYO19, FGFRL1, CLSPN, PRPF38B, HHEX, MRTO4, RNF157,
USP1, SRSF7, SLC29A1, MCM7, MOSMO, FSCN1, LAMC2, GMPS, KCNH8, STK24, NETO2, GINS1, UHRF1, WDR36, GGCT, SCML2, DHX15, CTPS1, DCLRE1B, CFAP20, TIPIN, PDS5A, CHEK1, RBBP4, MRPS30,
FAM111B, POLD3, RAD51AP1, WEE1, RAD18, RRP1B, SSX2B, CASP2, RNF138, UBALD2, CCDC138, GPR3

Gene set: GSE130396 8 V 6 NERATINIB HUMAN
Study: GSE130396
